Organism: Homo sapiens
Source: Harmonizome dataset Tahoe Therapeutics Tahoe 100M Perturbation Atlas
Set type: drug perturbation
Association: gene-drug perturbation associations by differential expression of gene following drug perturbation
Measurement: gene expression by RNA-seq

Increased expression (100):
PDE4D, HNRNPA2B1, SCD, VEGFA, TRIO, PDE10A, FGFR1, EEF1A1, FNDC3B, MYOF, GBE1, PDE4B, BCOR, ANO6, BTAF1, TMSB4X, PRELID2, SPAG9, FRMD6, HNRNPA1, AFF4, HIVEP2, TOP2B, TSHZ2, NGLY1,
PKM, SFPQ, KDM6A, IPO7, FNIP1, DSCAM, EEF2, GSE1, HUWE1, SPTAN1, CTBP2, USP9X, ATP11A, ZMIZ1, KDM4C, TSC22D1, UBR4, GIGYF2, NUP58, MACF1, RPL3, PHF3, APLP2, ERO1A, KMT2C,
CLTC, ZNF516, ITGB1, GMDS, HNRNPH1, ZNF638, LAMC1, HSPA8, BBX, SMG1, ADM, CAMTA1, RAD51B, HNRNPU, CKAP5, IGF2R, CDK19, SLC2A3, PICALM, MGAT5, WNK1, KANK1, EIF4B, SPTBN1, ZNF608,
YWHAG, YAP1, ENO1, PPME1, DENND5A, SYNE2, NCKAP1, SNRNP70, PCM1, TMEM41B, SMC1A, ANKRD36, TPR, TNIP1, DDIT4, HYOU1, ARRDC3, HNRNPM, MYH9, DMXL1, NFAT5, HNRNPR, CDC73, SMAP1, HOXA3

Decreased expression (100):
CADM2, VIM, PRKG1, PTMA, PEG10, B3GALT1, MGP, MEOX2, TPK1, GAPDH, MEST, RPS6, COL1A2, RPS24, DLG1, ACTG1, TMSB10, NFIA, MAP1B, APBB2, NFIB, RPLP1, RPL35A, RPS23, RPL31,
SEPTIN11, RPL34, RPS8, MTHFD1L, RPL12, PDIA3, ATP5F1B, BTBD3, RPLP2, MTDH, FTL, HMGB1, PDGFC, SHROOM3, CALD1, TPM4, RPL23, RPS14, ZEB1, RHOBTB3, RPL19, COTL1, RPS15, VCL, SOX4,
RPS13, RPL28, NUCKS1, KDM5B, PABPC1, RPS19, RACK1, RPL37, GNB1, SRPK1, RPS29, UBE2B, ARID4B, ATP1B3, HSP90AA1, RPS25, UQCRB, FOXC1, MAML2, DSTN, DUSP6, TUBA1B, KHDRBS1, RPS5, RPS21,
AP3B1, PRPF40A, RPL8, CENPE, RPL30, DEK, RPL5, ACACA, RPS11, CDK6, TIMP1, MEIS2, RPS10, SEPTIN7, HSP90B1, GNAS, MMP16, NT5C2, VEZT, LARP1, ATAD5, LMNA, LOC112694756, CLINT1, VDAC1

Gene set: Fusidic acid_AN3 CA
Fusidic acid perturbation in AN3 CA cell line (Tahoe Therapeutics)
